Set: Rat thoracicaorta 3 months vs 15 months GDS3077 aging:120
Species: Rattus norvegicus
Database: Enrichr library Aging Perturbations from GEO
Study: GDS3077
Set type: genes differentially expressed between older and younger samples
Resource: http://www.ncbi.nlm.nih.gov/geo/

Up-regulated or higher (373):
Hnrnpk Prkcd Acsl1 Mybpc2 Ndufb4 Arfgap2 Cox4i1 Rabac1 Rpl8 Nfib Rps27a Cltc Wfdc1 Rpl7a Ndufv2 Cst3 Ak3 Zfp36l1 Rps16 Aprt Pxn Mdfic Lgals1 Mmp23 Rpl4
Ppp1cb Larp1b Prdx1 Vezf1 Itm2b Nphp1 Fau Rpn2 Rbbp7 Ndufs8 Bgn Slit3 Rab11b Pgm5 Cryab Slc16a1 Rps24l7 Rpl29 Nnat Rps12 Tmem205 Nexn Ndufa3 Rpl15 Gstp1
Rps25 Adrb3 Ahnak Cxxc5 Rps9 Rps15a Rpl28 Tcta Ndufc1 B2m Slc12a7 Rpl36 Gaa Des Mgll Auh Sfxn3 Acadl Serpine2 Anxa6 Idh1 Txnip Lxn Rpl12 Rpl8l1
Tjp1 Ndufs6 Rps27l Aldh2 Unc50 Itga1 Ndufb10 Mfge8 Atp6v0c Alas1 Klf6 Psme1 Ptma Arl4a Nedd4 Pomp Id3 Tma7 Alb Eef1g Id2 Tmsb4x Rpl27 Aco1 Ece1
Mafk Higd2a Capn2 Rps8 Cox8a Rpl6 Sod3 Gpx4 Tpt1 RT1-CE16 Enpp2 Ltbp1 Cyc1 Pla2g2a Inf2 Plpp1 Csad Atp9b Gsta1 Cox7a2 Ndufb9 Prnp Rps15 Sparcl1 Ndufab1
Mdh1 Serpine1 Ndufb2 Crip2 Rrad Ndufb5 Sptan1 Pck1 Rpl19 Hip1 Cspg4 Rpl11 Rplp0 Rps4x Gns Csrp2 Rps5 Notch3 Mrfap1 Cox5b Pcna Slc6a6 Acvrl1 Prdx2 Pdia4
Csde1 Ndufb8 Iqsec1 Tom1l2 Acta1 Rpl5 Cox7b Rpl35 Rps14 Pln Ddx3x Fn1 H1f0 Rpl23a-ps20 Fat1 Eef1a1 Tspo S100b Plin2 Chn2 Mgst1 Idh2 Pam Crtap Tuba1c
Cox4i2 Myh11 Atp6v1f Coxfa4 Itgb1 Urgcp Cyb5r3 Etfa Fzd2 Ndufa8 Scd3 Tmem59 Vim Btg2 Spint2 Clu Uqcrc2 Rack1 Foxn3 Sik2 Ppt1 Scd Gja5 Ndufv3 Itga7
Ubxn1 Ndufb6 Sncg Kank2 Atp5pd Rpl10 Sod1 Eif5b Naca Rnf130 G6pd Slc25a4 Pfn1 Hmgcs1 Cd63 Aebp1 Rps17 Csnk2b Bnip3l Fh Uba52 Ubc Atp1b3 Fxyd1 Cd151
Akr7a2 Bag6 S100a4 Ppia Idh3g Akr1a1 Ndufa9 LOC687048 Btg1 Ahcy LOC100362049 RT1-Cl Cox7a2l Plod2 Calm1 Rpl41 LOC100364212 Pitpnb Tgfb3 Ca3 Snrpd3 Csrp1 Rps18 Mrps6 Tagln
Gpx1 Dtd1 Capns1 Rps23 Efemp1 Vcam1 Sdcbp Ldhb Postn Nucb1 Adarb1 Cpq Tufm Myl9 Nucleolin Myl12b Anxa2 Rps21 Nupr1 Psmb2 Atp5f1d Kcnj8 Ppib Tuba1b Rbpms
Nr4a1 Atp5pf Acaa2 mt-Co3 Jph2 Cox8b Ntf3 Rpl24 Rps10 Ctsb Uqcr11 Hibadh Uchl1 Mgst3 Rps11 Tgfb1 Abhd14b Cited2 Pdlim1 Ndufs7 Rps3 Arhgap1 Gabarap Cidea Cd59b
Trap1 Ptgs1 Rpl18 Rpl13a Rpl26 Ndufb3 App Fgfr1 Cd9 Psmb1 Rpl22 Ftl1 Dnpep Tln1 RT1-CE12 RT1-T24-4 Pawr Cox6b1 Ptp4a2 Rpl12l2 Ephx1 Rps3a Nrn1 Tle5 Gng5
Chkb Rps26 Spp1 C1r Rpl31 Gyg1 Rpl32l3 Tsc22d1 Npr1 Rpl36al1 Aqp1 Ctdsp1 Npy Eef2k Acadm Mdh2 Tmem47 Ndufa5 Rpl17-ps1 Prkar2b Lbh Timp2 Coa5 Eif4a2 Rps19
Pea15 Tmsb10 Aplp2 Cpe Dbi RT1-A Nek7 Svil Fzd1 Gnai2 Jun Churc1 Psmb5 Grifin H3f3b Rpl17 Trappc1 Rpl23 Akr1b1 Fmod Fbln5 Rpl9 Rab11fip3

Down-regulated or lower (226):
mt-Nd5 Ywhah Klf9 mt-Co2 Eci1 Cfd Rab12 mt-Nd1 Xpnpep1 Dnaja1 Atp5po Hikeshi Col4a5 Ctsc Gja1 Hsd17b12 Ctss Aspg Cd36l1 Cyp2e1 Cryaa Crispld2 Pygl Taldo1 Omd
Slc27a1 Mup4l1 Pros1 C4b Pdk4 Slc25a5 LOC257642 Col15a1 Morf4l2 Tecr Slc2a4 Hspe1 Gnas P4ha1 Actb Smarcd2 Eln Gpx7 Arf1 Pfkl Bsg G0s2 Ubb Timp3 HBA1
Hdlbp Hsp90aa1 Cpz Thrsp Ap2m1 Fstl1 Pdyn Lyz2 Col5a1 RGD1562409 Lipe Casq2 Fabp4 Tmbim6 Apoe Cavin3 Atp5f1b Cav1 Lgals3 Hspb1 Fabp6 Rps29 mt-Atp6 Alpl Hspa8
Aoc3 Eef2 Adgrl1 Lyve1 Dgat1 Cd74 Eif4ebp1 Igfbp6 Crp Psmb4 Acly Nbl1 Tnfrsf11b Gpd1 Hbb-b1 Prkar1b Lox Rps2 Dnajb1 Pdha1 Dcaf6 Scgb1c1 Tpm2 LOC499355 Calm2
Ybx3 Hsp90ab1 Fabp5 Dynll1 Serpinh1 Pcyt2 Lrrc59 Fth1 Dcn Lamc1 Tomm20 Acsl5 Pdhb Aldoa Dlat LOC683399 Glul Hsp90b1 LOC100363434 Myl6 Atp5mc2 Pc Tkt Agt
S100a10 Cxcl14 Adh1c Eno1 mt-Nd4 LOC100366233 Maz Sdc4 Atp5pb Selenop Kctd13 Hspa1a Tspan3 Mpc1 Actg1 Nme2 Nat2 Ldha Pgam1 Hr Pmp22 Tf Aldh6a1 Olr1469 Arf4
Ndrg2 Rnase4 Gstm7 Pmepa1 Hba-a3 Ctsl Mif Rpl18a Hsph1 Tcn2 Dab2 Gpx3 Pfkp Pdlim5 Acat2 Sult1a1 Hspa1b Cnn1 Fasn Myl6b Dctn1 Per2 Acacb LOC100362543 Eif4g2
Pcca Fcgr2al1 Hspa5 Hk2 Sparc Flot1 Hadha Ces1d Tst Cebpb Lpl Sec61b Errfi1 Col1a1 Pim3 Col1a2 mt-Cytb Col5a2 Fmo1 Ucp1 OLR1696 Mgp Cox5a Hbbl1 Hspd1
Slc27a2 Xdh Dusp1 Gapdh Eif4e2 mt-Co1 Serinc1 Cpt2 Acy1 Calr Atp2a2 Fabp3 Atp5f1e Acta2 mt-Nd2 Pkm Pcolce Gda Hadhb Mcpt1 Mmp2 Col3a1 Lum Acadvl C1qb
Lta4h Atp5f1a
